# Esr1 (DataSet_11_307)

Organism: Mus musculus
Source: KnockTF
Method: differential expression after knockdown or knockout of a transcription factor or cofactor; direction is not given

Most changed genes, in the source's order (500):
Cyp3a41a Cyp3a41b Cyp2b13 Sult2a1 Sult2a2 Sult3a1 Cyp3a44 Fmo3 A1bg Eci3 Hsd3b1 Fmr1nb Cfd Cdx4 Myh2 Hao2 Cyp2b9 Sprr1a Slc22a26 Rimbp3 Ip6k3 Isl1 Cnpy1 Gria2 Lcn5
4930471C04Rik Cyp17a1 A4gnt Capn11 Cited1 Cdh22 Cyp2a4 Ndnf Syce3 Cux2 Rsph4a Ribc2 Ppp1r1a Fbxo41 Or4c12 Ciroz 4930442L01Rik Or4f14b Il11ra2 Popdc3 Lrriq1 Lta Fosl1 Scube2 Tnnc2
Jph4 Oprk1 Xirp2 Frmd7 Begain Igfn1 Cadm2 Chrna10 Gm10653 Aldh3b2 Gm1110 Ttll2 Kcnmb3 Tmem151b Gm21057 2310002D06Rik 9030619P08Rik Slc22a27 Alk Gsta13 Slc22a22 Cidea Cdh9 Pth2r Zdbf2
Epgn Stk32a AI507597 Lrrc10b 4930548J01Rik 9230112J17Rik D830013O20Rik Chrm1 9130019P16Rik Vmn1r184 Cyp2c69 Ppp1r3g Prom2 Vaultrc5 Il20ra Slc6a1 Nxnl1 Lonrf2 Cfap144 Kcnmb4 Lenep Gm8817 2010010A06Rik 9230102K24Rik Gm10432
Sybu Sost Fcer1a Pcdha11 Tex11 Pou6f2 Aanat Lalba Wnt10b Gnb3 Gpha2 2010106E10Rik Lrrc26 Adad1 Gkn3 Cntn6 Gdf3 Calcb Ptpn5 Grk1 Ido1 Tex19.1 Nlrp9c Nkx6-2 Golga7b
Ifnk Elfn2 Sstr3 Vat1l Palm3 Daw1 Agtr1b Lman1l Ang4 Cav3 Clxn Il11ra3 Gm1968 Kcnj13 Gjd2os E030044B06Rik A730056A06Rik 5330439B14Rik Mir3065 4933431G14Rik Galr3 4933432I03Rik Orm3 Scnn1g Nicol1
Esr1 M1ap Fam169a Klk1b5 Gm10825 Mup4 Ccdc146 Dnase1 Acnat2 Pomc Tmprss11e Colq Cidec Myh4 Clstn3 B4galnt2 Btnl10 Trim9 Cst6 Hemgn Gabra4 Mesp1 Gata1 Ccdc85a Hsf3
Dleu7 Vsig8 Cadps Ear6 Lrrc55 4930519F09Rik Gal3st1 Wfdc15b Lin7b Tff1 Slc22a6 Cabp4 Slc9a2 Il1rapl1 Tarm1 Psg16 Khdc1a Dpy19l2 Mir5120 1700123O21Rik Cyp2a22 Bhlhe22 Asb15 Gpr33 Fer1l5
Fank1 Gm10791 Olig1 Tmem200a Osbpl3 Scara5 Capn12 1700108F19Rik Sele Akr1b7 Atp2a1 Cnga4 Popdc1 Rpl3l Slc35f2 Ugt2b37 Mmp12 D830032E09Rik Sypl2 Tmem253 4930502E09Rik Ptgds Scin Prss16 Cacna2d2
Retn Ybx2 Bmp15 Ms4a2 Cox8b Drc11 Gfi1b Cxcl5 Bcat1 Trim29 Tinag Zic1 Bfsp2 Snap91 Aox4 Kremen2 Cimip6 Tigd4 Il31ra Nanos3 Ghrl Mir222 Mir15b Cnga1 AY512915
Fbxo39 Vmn1r9 BB123696 4933433H22Rik Xlr4b A930017M01Rik Snord61 Gm16853 Slc7a11 Gsta1 Meig1 Rbfox1 Olfm4 Moxd1 Sh3bgr Hspa1l Mcoln3 Penk Shisa6 D16Ertd519e Themis Dmbt1 Mup15 Rnase13 Tmprss7
Atp6v0d2 Mesp2 Grm6 Kcnh6 Ppfia3 Elavl2 Asz1 Gdap1l1 Nipal4 Tfap2a Ckmt2 Tnfsf11 Hes7 Rp1 Cnih3 Morn5 Tbx15 Col11a1 Tspan11 Ckm Art1 Fgf13 Atp2b3 Tpte Cdh16
Gpr83 Ctrb1 Acta1 Bmp8a Rtp1 Foxh1 Sgcg Pax1 Rbm24 Tsga13 Chad Sectm1b Fkbp6 Cmtm5 Or51e2 Cilp2 Ly6k Gpr150 Or51v8 Gpr156 Dlk2 Gphb5 Slc29a4 Or7d10 Or52ac1
Trap1a Serpinb6c Adamts19 Ca10 1700028I16Rik Myh13 Dpp6 Myt1l Zfp575 Tnfsf18 Mir452 Art5 Rhox12 Fbxw18 Bglap Ttll9 Defb47 Mir665 Actl10 Mir1907 Gm16833 Mir1953 Vmn1r18 Gm3696 Gm2381
Vmn1r39 Gm1647 Topaz1 Rnu6 Fmo6 Kcnj11 Vmn2r26 1700105P06Rik 2310039L15Rik Pcdhac1 Mir28c Gm6639 6430584L05Rik Srp54b 4930547E14Rik 4930470H14Rik Lmtk3 Clec4d Col28a1 Sox11 Xlr3b Wif1 Myc Fitm1 Gadd45g
Prss41 Sh3rf3 Degs1l Adprhl1 Unc79 Sult1e1 Serpina7 Glra3 Lrrc9 Htra4 Serpinb1c Sult5a1 Fam50b Entrep2 Cib3 Slc5a5 Cga Syngr4 Entpd3 Cdkn2b AW495222 Gm8580 Rgs20 9330159F19Rik Ccl8
Ccl11 Tekt4 Pdia2 Kcnk4 Zfp711 Gata3os Boll Acbd7 Olah B3gnt4 Clec12b Plin1 Adam5 Nherf4 Lctl Cldn18 B3galt2 Tmem132c Kcnc2 Slc9a3 Akap14 Dpp10 Tulp1 Btbd16 Mpped1
Slc24a4 Lgals2 Kcng4 Or4m1 Lcn6 Dppa3 Slitrk4 Scg2 Trim15 E230016K23Rik Brsk2 Defb42 Gm4832 Lrrtm1 Tmem91 Slc22a12 Grm4 Mir99b Mir210 Or7e178 Tlx2 Nudt10 1700110I01Rik Mir669g Dnajb3
Gm16796 Ntrn4it1 1500009L16Rik G6pd2 Cfap92 Gm1965 Or5v1b D6Ertd527e Mir5134 1700030M09Rik Gm19589 Pcdha12 Gm17745 4930455J16Rik Vmn1r88 Snhg11 D930015M05Rik Ncmap Mogat1 Rhag Gpr37l1 Tsx Rsph6a Htr1b Aurkc
Gm16325 Cyp2b10 Chrdl2 Pnpla5 Gngt1 Mir3092 Rasgef1a Sowaha Gprc5b Mup9 Gm4349 Cyp2c39 A230028O05Rik Ces2d-ps Fndc3c1 Sack1f Mup16 Vipr2 Ntsr2 Kif6 Or10g7 Tmem74b Pkdrej Tdrd9 Grm7
